Gene list: LJP006 SKBR3 24H-QL-X-138-3.33
Species: Homo sapiens
Database: Enrichr library LINCS L1000 Chem Pert
Set type: genes differentially expressed after treatment with a drug or compound
Resource: https://clue.io/

Up-regulated or higher (138):
- ABCG1 (ATP binding cassette subfamily G member 1)
- ACTA2 (actin alpha 2, smooth muscle)
- AGR2 (anterior gradient 2, protein disulphide isomerase family member)
- AHNAK (AHNAK nucleoprotein)
- ANK3 (ankyrin 3)
- ANKRA2 (ankyrin repeat family A member 2)
- ARID5B (AT-rich interaction domain 5B)
- BAZ2B (bromodomain adjacent to zinc finger domain 2B)
- BCL6 (BCL6 transcription repressor)
- BRD2 (bromodomain containing 2)
- CALCOCO1 (calcium binding and coiled-coil domain 1)
- CAPN3 (calpain 3)
- CBLB (Cbl proto-oncogene B)
- CCNG2 (cyclin G2)
- CD200 (CD200 molecule)
- CD55 (CD55 molecule (Cromer blood group))
- CDC42BPA (CDC42 binding protein kinase alpha)
- CDK19 (cyclin dependent kinase 19)
- CDK5RAP3 (CDK5 regulatory subunit associated protein 3)
- CDKN1B (cyclin dependent kinase inhibitor 1B)
- CDKN1C (cyclin dependent kinase inhibitor 1C)
- CEACAM6 (CEA cell adhesion molecule 6)
- CLDN10 (claudin 10)
- CLDN4 (claudin 4)
- CLMN (calmin)
- CPD (carboxypeptidase D)
- CRIP1 (cysteine rich protein 1)
- CRISP3 (cysteine rich secretory protein 3)
- CSNK1A1 (casein kinase 1 alpha 1)
- CST1 (cystatin SN)
- CTDSP2 (CTD small phosphatase 2)
- DAPK1 (death associated protein kinase 1)
- DCN (decorin)
- DDB2 (damage specific DNA binding protein 2)
- DEPTOR (DEP domain containing MTOR interacting protein)
- EIF2S3 (eukaryotic translation initiation factor 2 subunit gamma)
- ELF3 (E74 like ETS transcription factor 3)
- ERBB3 (erb-b2 receptor tyrosine kinase 3)
- ESR1 (estrogen receptor 1)
- FKBP14 (FKBP prolyl isomerase 14)
- FOXO3 (forkhead box O3)
- FOXO4 (forkhead box O4)
- FXR1 (FMR1 autosomal homolog 1)
- FXYD3 (FXYD domain containing ion transport regulator 3)
- GARRE1 (granule associated Rac and RHOG effector 1)
- GAS1 (growth arrest specific 1)
- GBP2 (guanylate binding protein 2)
- GCC2 (GRIP and coiled-coil domain containing 2)
- GDF15 (growth differentiation factor 15)
- GPR137B (G protein-coupled receptor 137B)
- GRAMD1C (GRAM domain containing 1C)
- GRB7 (growth factor receptor bound protein 7)
- GULP1 (GULP PTB domain containing engulfment adaptor 1)
- H2AC6 (H2A clustered histone 6)
- HBP1 (HMG-box transcription factor 1)
- HES1 (hes family bHLH transcription factor 1)
- HEY1 (hes related family bHLH transcription factor with YRPW motif 1)
- HNMT (histamine N-methyltransferase)
- HNRNPA1 (heterogeneous nuclear ribonucleoprotein A1)
- HOOK2 (hook microtubule tethering protein 2)
- HOXC6 (homeobox C6)
- IFI16 (interferon gamma inducible protein 16)
- IFITM1 (interferon induced transmembrane protein 1)
- IGBP1 (immunoglobulin binding protein 1)
- IL1R1 (interleukin 1 receptor type 1)
- KAT6B (lysine acetyltransferase 6B)
- KLHDC2 (kelch domain containing 2)
- KLHL24 (kelch like family member 24)
- LAMP2 (lysosome associated membrane protein 2)
- LGALS8 (galectin 8)
- LXN (latexin)
- MBNL2 (muscleblind like splicing regulator 2)
- MDK (midkine)
- MGLL (monoglyceride lipase)
- MLPH (melanophilin)
- MRPS31 (mitochondrial ribosomal protein S31)
- MTUS1 (microtubule associated scaffold protein 1)
- MVP (major vault protein)
- MXRA5 (matrix remodeling associated 5)
- MYO6 (myosin VI)
- N4BP2L1 (NEDD4 binding protein 2 like 1)
- N4BP2L2 (NEDD4 binding protein 2 like 2)
- NBPF10 (NBPF member 10)
- NBR1 (NBR1 autophagy cargo receptor)
- NDRG1 (N-myc downstream regulated 1)
- NMI (N-myc and STAT interactor)
- NRN1 (neuritin 1)
- NUDT4 (nudix hydrolase 4)
- OFD1 (OFD1 centriole and centriolar satellite protein)
- PAN2 (poly(A) specific ribonuclease subunit PAN2)
- PARP4 (poly(ADP-ribose) polymerase family member 4)
- PCMTD2 (protein-L-isoaspartate (D-aspartate) O-methyltransferase domain containing 2)
- PDLIM5 (PDZ and LIM domain 5)
- PLAAT3 (phospholipase A and acyltransferase 3)
- PLAAT4 (phospholipase A and acyltransferase 4)
- PLAT (plasminogen activator, tissue type)
- PLCB4 (phospholipase C beta 4)
- PNRC1 (proline rich nuclear receptor coactivator 1)
- RAB9A (RAB9A, member RAS oncogene family)
- RGL2 (ral guanine nucleotide dissociation stimulator like 2)
- RGS3 (regulator of G protein signaling 3)
- RTN2 (reticulon 2)
- SAT1 (spermidine/spermine N1-acetyltransferase 1)
- SCGB1D2 (secretoglobin family 1D member 2)
- SCGB2A1 (secretoglobin family 2A member 1)
- SCGB2A2 (secretoglobin family 2A member 2)
- SCNN1A (sodium channel epithelial 1 subunit alpha)
- SECISBP2L (SECIS binding protein 2 like)
- SFRP4 (secreted frizzled related protein 4)
- SH3YL1 (SH3 and SYLF domain containing 1)
- SLC19A2 (solute carrier family 19 member 2)
- SLC2A10 (solute carrier family 2 member 10)
- SLC35E2B (solute carrier family 35 member E2B)
- SLC38A2 (solute carrier family 38 member 2)
- SOX9 (SRY-box transcription factor 9)
- SPDEF (SAM pointed domain containing ETS transcription factor)
- ST6GALNAC2 (ST6 N-acetylgalactosaminide alpha-2,6-sialyltransferase 2)
- STAG2 (STAG2 cohesin complex component)
- STXBP2 (syntaxin binding protein 2)
- TBC1D9 (TBC1 domain family member 9)
- TCN1 (transcobalamin 1)
- TGIF1 (TGFB induced factor homeobox 1)
- TNFAIP2 (TNF alpha induced protein 2)
- TNFAIP6 (TNF alpha induced protein 6)
- TNFSF10 (TNF superfamily member 10)
- TOM1L1 (target of myb1 like 1 membrane trafficking protein)
- TRAF5 (TNF receptor associated factor 5)
- TRIM2 (tripartite motif containing 2)
- TRPM4 (transient receptor potential cation channel subfamily M member 4)
- TSC22D1 (TSC22 domain family member 1)
- TSC22D3 (TSC22 domain family member 3)
- TTC17 (tetratricopeptide repeat domain 17)
- TUT7 (terminal uridylyl transferase 7)
- UBXN4 (UBX domain protein 4)
- WASHC4 (WASH complex subunit 4)
- WWTR1 (WW domain containing transcription regulator 1)
- ZNF217 (zinc finger protein 217)
- ZNF638 (zinc finger protein 638)

Down-regulated or lower (144):
ABAT, ACAT2, ACOT7, ANXA10, ARPC2, ARPC5L, ATAD2, BAG2, BEX1, BMP2, CA2, CCL2, CCNA2, CCND1, CCND3, CCNE2, CDC25A, CDC42, CDC7, CKLF, CKS2, CLTB, COL4A5, COL4A6, CORO1A,
COTL1, CPE, CRELD2, CTPS1, CXCL13, CXCL8, CXCL9, CYCS, CYP1B1, DCK, DCXR, DDX3Y, DHCR24, DHCR7, DUSP2, EBP, ELOVL6, ENG, EZH2, FABP5, FGG, FHL1, GAL, GINS2, GLIPR1,
GNAS, GSTM3, HACD3, HIGD1A, HMGCS1, HNRNPAB, HPRT1, HSD17B6, ICMT, ID1, ID3, IGHM, IGKC, IGKV1-5, IGKV4-1, IGL, INPP1, JCHAIN, JMJD6, KCNK3, KLF4, KPNA2, KRT13, KRT14, KRT16,
KRT5, KRT6A, KRT6B, LMO3, LMO4, LRP8, LYZ, MALL, MCM10, MCM4, MSMO1, MXRA7, MYBL1, MYBL2, MYCBP, MYH11, NAT1, NETO2, NKX3-1, NME1, NPR3, ODC1, OTULINL, PBX3, PCP4,
PDE8B, PGAM1, PGC, PHGDH, PLAC8, PNP, PPIC, PPIF, PPP1R3C, PRPS1, PSMD1, PSMD2, PYCR1, RAB5IF, RCAN2, RDH11, REEP1, RPS4Y1, RRM2, RTN1, SDC2, SDF2L1, SFN, SLBP, SLC16A1,
SLC16A3, SLC35F2, SLC4A4, SLC7A5, SMTN, SNRNP25, SPINK5, SRM, STK26, SUB1, TGFBI, TMEM45A, TMEM97, TRAPPC3, TUBA4A, TUBG1, UBE2E3, WSB2, XYLT1
